Myodifferentiation Favoring Fibers Highlights GSE108503 1
Mus musculus, Enrichr library RNAseq Automatic GEO Signatures Mouse

Study: GSE108503
Set type: genes differentially expressed between conditions of a GEO RNA-seq study

Up-regulated or higher (250):
Ccni, Lpin1, Aldh6a1, Tspan7, Net1, Ing4, Plin3, Morn1, Zbtb4, Tmem123, Yipf3, Mindy2, Nedd9, Mtss2, Paip2, AW549877, Zcwpw1, Cdk2ap2, Idh1, RP24-560O24.2, Rubcnl, Dhrs1, Gm28661, Atg12, Casp1,
S100a1, Bcl3, Ttc7b, Matn2, Gxylt2, Cdh13, Shc2, Med13l, Gpr108, Rdh14, Rmnd5a, Srr, Arnt, Naga, Pcmtd2, Hbp1, Mtmr3, Serinc3, Eef2kmt, Gria4, Ift20, 1700088E04Rik, Map1lc3b, Brinp3, Erlec1,
Ypel2, Grina, Efemp1, Stx5a, Mxd1, 1700003F12Rik, Rabac1, Irs2, Svil, Mpv17, Tmem106b, Atg13, Copg2, Rhoq, Oplah, Ube2h, Fbxl20, Eif4a2, Itm2b, Arhgap12, Inpp5k, Qsox1, Gnb5, Tceal9, Sox4,
Ramp1, Smim19, Mxd4, Pitpnc1, Rnf11, Ech1, Eid1, Casp12, Sdf2, Acadsb, Pid1, Mipol1, Stat3, Ctsd, Gadd45a, Crebrf, Ift172, Eml2, Trp53inp2, Tshz3, Vmac, Zfyve1, Copz2, Ghr, Angpt1,
Cyp4f13, Tgfbr2, Acad11, Fundc2, Brox, Wdr13, Ly6a, Cst3, Dusp10, Dguok, Yipf4, Tcn2, Lgmn, Acot13, Coro7, Fosl2, Tmem50a, Skap2, Ypel5, Calcoco1, Klhl24, Msi2, Ampd3, Medag, Nbr1,
Pnpla8, Kdm7a, Zfp874b, Smim14, Plekhb2, Srpk2, Dhrs7, Higd2a, Tspan15, Irgq, Gm5834, Armcx1, Ypel3, Scarb2, Thbd, Ndrg3, Pcmtd1, Slc49a4, Pttg1ip, Sorbs3, Appl2, Nr3c1, Gnao1, Dcaf6, Spsb2,
Abhd4, Popdc3, Nlrp3, Cmc1, Pikfyve, Lamp2, Spry2, Psap, Ascc1, Scd1, Bet1, Tspyl1, Acox3, Cdk16, Hdac4, Enpp1, Kif13b, Prune2, Macrod1, Cop1, Mvd, Gpr146, Afap1l2, Creb3l2, Igf2r,
Mroh1, Bbs2, Pi15, Itm2c, Acsl3, Dram2, Snx32, Ssbp2, Sft2d2, Ttyh2, Best1, Ar, Fbxo32, Napg, Slc25a30, Elovl5, Clybl, Cept1, Cd164, Gas1, Cd47, Dctn4, Oga, Fcgrt, Lpcat2,
Notum, Map3k8, Slc2a13, Cd59a, Pnrc1, Wdr45, Pltp, Garnl3, Tmem59, Btg1, Ip6k1, Clic5, Sil1, Nub1, Cln6, Ccdc136, Notch3, Pde10a, Rsph3b, Klf3, AI429214, Itfg1, Mmp2, Gm14434, Col6a1,
Tmem176a, Laptm4b, Bkgd, Ccl9, Zfp931, Babam2, Ccng2, 1600012H06Rik, Snapin, Pigc, Casp4, Ube2b, Rnf167, Zcchc24, Cfh, Trp53inp1, Glrx, Pbxip1, Tmem176b, Parp10, Kdm5b, Ptprd, Arfip1, Unc13b, Pld3

Down-regulated or lower (250):
Nkrf Bms1 Klhl18 Lrfn4 Zfp961 Dlx1 Fastkd3 Alyref Msantd3 Hnrnpm Trpm8 Pinx1 Fancm Pik3cb Polr1b Prr7 Phf11c Gprin1 Lrrc59 Flywch1 Psmd1 Ncs1 Tmed2b Pidd1 Usp15
Peg10 Pom121 Ecd Nup35 Arnt2 Anp32e Dusp9 Ppid Gm15645 Cenps Lgr6 Rps26-ps1 Naa10 Ripk2 Nup43 Pdss1 Qrsl1 Ca8 Parp1 Smg5 Fastkd5 Ino80e Ccdc73 Wrap53 Casp8ap2
Npr3 Suv39h2 Hpdl Dhx38 Trip13 Cdc25a Baz1a Trim66 Haus3 Msmp Ppa1 Rnf183 Polr2a Kbtbd12 Faap24 Fus Zfp101 Serpinb2 Fxn Zfp326 Pop1 Gm13772 Lyar Chst2 Las1l
Ddx20 Trdmt1 Mcmbp Gm13461 Nol7 Gm12346 Nudcd1 H2ac23 Mapk11 Cpn1 Tjp2 Gm12928 Gspt1 Wdr76 Gm1866 Dnajc2 Apex2 Dynap Krt14 Sltm Sack1h Prpf38a Zw10 Cbln1 Ccnb1ip1
Fubp1 Magohb Grem2 Snrnp40 Rec114 Cep152 Pop4 Ube3d Zdhhc12 Arc Tmtc3 Hdac1-ps Naa40 Mns1 Uba52rt Slc25a15 Rtel1 H3c13 Cdca7 Dnaaf5 Orc1 Fpgs Pin4-ps Dctd Krt9
Letm1 Gstcd Oxnad1 A930004D18Rik Gm9923 Tmem238 Dis3 Nefm GM20390 Nasp Mybl2 Urb2 Pms1 Smo Exo1 Rbm14 Eftud2 Prdm4 Rbmxl1 Haus8 Plxna4 Gpr39 Ruvbl1 Gm12191 Pthlh
H2bc11 Nlrp2 Nup210l Atad5 Ret F2rl2 Tex30 Dazap1 Kbtbd8 Eno4 Gm13092 Nelfa Lap3 Nup85 Dolpp1 Gm7367 Srsf10 Gm28539 Hirip3 Dpf1 Rbmx2 Usp43 Smpdl3b Snrpd1 Carm1
Nmral1 Hus1 Anapc15 Xpo4 Chaf1b Dna2 1700012B09Rik Prps1 L2hgdh Ipo11 Cntnap4 Foxn1 Btbd10 Rbm10 Top3a Tarbp2 Dpp9 Map2k3 Mrps15 Supt16 Chd1l Fancb Nup54 Gm8741 Pms2
Nebl Mfsd2a Pus7l Tardbp Zmym1 Epop Degs2 Rbmx Slc19a1 Senp1 Ppil1 Coq7 Krt16 Myo19 Magoh Nup93 Dhx15 Enoph1 Gemin6 Ccar1 Nup58 Ccne2 Tyms Bend3 Ahcy
HIST1H2AP Ddx39a Ap1ar Polr3g Tcf3 Fmod Spire2 Dusp5 Tbrg4 Dbr1 Shmt1 Sart3 Obi1 Naa15 Haus5 Sf3a3 Kat2a Isg20l2 Gtf2f1 Ccne1 Pold3 Ctbp2 Rcc1 Klhdc4 Fibcd1
